CPC012 HT29 6H-BRD-A41250203-10.0
Homo sapiens, Enrichr library LINCS L1000 Chem Pert

Set type: genes differentially expressed after treatment with a drug or compound
Resource: https://clue.io/

Up-regulated or higher (93):
- FOXC2 (forkhead box C2)
- SRPK3 (SRSF protein kinase 3)
- HSPH1 (heat shock protein family H (Hsp110) member 1)
- ERGIC3 (ERGIC and golgi 3)
- CCL25 (C-C motif chemokine ligand 25)
- SLC30A10 (solute carrier family 30 member 10)
- ODR4 (odr-4 GPCR localization factor homolog)
- ETV2 (ETS variant transcription factor 2)
- SOD2 (superoxide dismutase 2)
- POLD4 (DNA polymerase delta 4, accessory subunit)
- SRGN (serglycin)
- DCUN1D4 (defective in cullin neddylation 1 domain containing 4)
- PAX4 (paired box 4)
- PCDH7 (protocadherin 7)
- AP2S1 (adaptor related protein complex 2 subunit sigma 1)
- HNF4G (hepatocyte nuclear factor 4 gamma)
- MELK (maternal embryonic leucine zipper kinase)
- HEBP1 (heme binding protein 1)
- PLCE1 (phospholipase C epsilon 1)
- HSP90B1 (heat shock protein 90 beta family member 1)
- C6orf62 (chromosome 6 open reading frame 62)
- CCND2 (cyclin D2)
- ADH5 (alcohol dehydrogenase 5 (class III), chi polypeptide)
- JPT2 (Jupiter microtubule associated homolog 2)
- SH3BP5 (SH3 domain binding protein 5)
- PODXL (podocalyxin like)
- RAD50 (RAD50 double strand break repair protein)
- ASRGL1 (asparaginase and isoaspartyl peptidase 1)
- EP300 (EP300 lysine acetyltransferase)
- C5 (complement C5)
- MEIS3P1 (Meis homeobox 3 pseudogene 1)
- SYNGR3 (synaptogyrin 3)
- ADCYAP1 (adenylate cyclase activating polypeptide 1)
- BSPRY (B-box and SPRY domain containing)
- HOMER2 (homer scaffold protein 2)
- ERC2 (ELKS/RAB6-interacting/CAST family member 2)
- RFPL2 (ret finger protein like 2)
- ELAC2 (elaC ribonuclease Z 2)
- HLF (HLF transcription factor, PAR bZIP family member)
- EIF3J (eukaryotic translation initiation factor 3 subunit J)
- CDC45 (cell division cycle 45)
- DVL1 (dishevelled segment polarity protein 1)
- PRPF18 (pre-mRNA processing factor 18)
- AGO2 (argonaute RISC catalytic component 2)
- CLN3 (CLN3 lysosomal/endosomal transmembrane protein, battenin)
- ITGA2 (integrin subunit alpha 2)
- SQLE (squalene epoxidase)
- CEP76 (centrosomal protein 76)
- MOG (myelin oligodendrocyte glycoprotein)
- CAPRIN1 (cell cycle associated protein 1)
- CDH3 (cadherin 3)
- TRPV6 (transient receptor potential cation channel subfamily V member 6)
- GDI2 (GDP dissociation inhibitor 2)
- ANKRA2 (ankyrin repeat family A member 2)
- SLC38A7 (solute carrier family 38 member 7)
- MNAT1 (MNAT1 component of CDK activating kinase)
- OR10H2 (olfactory receptor family 10 subfamily H member 2)
- PHGDH (phosphoglycerate dehydrogenase)
- POLR3F (RNA polymerase III subunit F)
- DAP (death associated protein)
- SPPL2B (signal peptide peptidase like 2B)
- AASS (aminoadipate-semialdehyde synthase)
- PLXDC1 (plexin domain containing 1)
- RITA1 (RBPJ interacting and tubulin associated 1)
- DICER1 (dicer 1, ribonuclease III)
- SHTN1 (shootin 1)
- HLTF (helicase like transcription factor)
- GYG2 (glycogenin 2)
- CCDC144A (coiled-coil domain containing 144A)
- BBX (BBX high mobility group box domain containing)
- CDHR1 (cadherin related family member 1)
- P4HA2 (prolyl 4-hydroxylase subunit alpha 2)
- CFH (complement factor H)
- APOE (apolipoprotein E)
- ERLIN1 (ER lipid raft associated 1)
- ABCA1 (ATP binding cassette subfamily A member 1)
- NR0B1 (nuclear receptor subfamily 0 group B member 1)
- ERG (ETS transcription factor ERG)
- ZNF586 (zinc finger protein 586)
- CD84 (CD84 molecule)
- PTK2B (protein tyrosine kinase 2 beta)
- PLP1 (proteolipid protein 1)
- SMC1A (structural maintenance of chromosomes 1A)
- ESR1 (estrogen receptor 1)
- ARHGEF3 (Rho guanine nucleotide exchange factor 3)
- CAPZA2 (capping actin protein of muscle Z-line subunit alpha 2)
- NR0B2 (nuclear receptor subfamily 0 group B member 2)
- CDK1 (cyclin dependent kinase 1)
- RNASEH2A (ribonuclease H2 subunit A)
- PLXNA1 (plexin A1)
- EPOR (erythropoietin receptor)
- NREP (neuronal regeneration related protein)
- LYRM1 (LYR motif containing 1)

Down-regulated or lower (85):
- DDR2 (discoidin domain receptor tyrosine kinase 2)
- GRB10 (growth factor receptor bound protein 10)
- PLEKHH3 (pleckstrin homology, MyTH4 and FERM domain containing H3)
- CHRNG (cholinergic receptor nicotinic gamma subunit)
- CPOX (coproporphyrinogen oxidase)
- CCL5 (C-C motif chemokine ligand 5)
- ERVMER34-1 (endogenous retrovirus group MER34 member 1, envelope)
- CPNE6 (copine 6)
- MYL9 (myosin light chain 9)
- LAMB4 (laminin subunit beta 4)
- GAPDH (glyceraldehyde-3-phosphate dehydrogenase)
- POLR1HASP (POLR1H antisense, pseudogene)
- ZRSR2 (zinc finger CCCH-type, RNA binding motif and serine/arginine rich 2)
- YRDC (yrdC N6-threonylcarbamoyltransferase domain containing)
- DAXX (death domain associated protein)
- TMT1A (thiol methyltransferase 1A)
- CHL1 (cell adhesion molecule L1 like)
- NUBP2 (NUBP iron-sulfur cluster assembly factor 2, cytosolic)
- ZP2 (zona pellucida glycoprotein 2)
- CSN2 (casein beta)
- CALM1 (calmodulin 1)
- ZZEF1 (zinc finger ZZ-type and EF-hand domain containing 1)
- CHN2 (chimerin 2)
- HPN (hepsin)
- GABPB1-IT1 (GABPB1 intronic transcript)
- ABI2 (abl interactor 2)
- ASAP3 (ArfGAP with SH3 domain, ankyrin repeat and PH domain 3)
- BAHCC1 (BAH domain and coiled-coil containing 1)
- NALF2 (NALCN channel auxiliary factor 2)
- HBB (hemoglobin subunit beta)
- BAD (BCL2 associated agonist of cell death)
- TERF2IP (TERF2 interacting protein)
- MYO10 (myosin X)
- CCL18 (C-C motif chemokine ligand 18)
- ZNHIT1 (zinc finger HIT-type containing 1)
- ZNRF4 (zinc and ring finger 4)
- LDHC (lactate dehydrogenase C)
- ZSCAN16 (zinc finger and SCAN domain containing 16)
- API5 (apoptosis inhibitor 5)
- RASSF2 (Ras association domain family member 2)
- DIDO1 (death inducer-obliterator 1)
- NRSN2 (neurensin 2)
- BEX4 (brain expressed X-linked 4)
- CCDC33 (coiled-coil domain containing 33)
- ZNF821 (zinc finger protein 821)
- ZNF839 (zinc finger protein 839)
- TANC2 (tetratricopeptide repeat, ankyrin repeat and coiled-coil containing 2)
- CD33 (CD33 molecule)
- NOP14-AS1 (NOP14 antisense RNA 1)
- ZSCAN12 (zinc finger and SCAN domain containing 12)
- CROCCP3 (CROCC pseudogene 3)
- ATP2B1 (ATPase plasma membrane Ca2+ transporting 1)
- DYRK1B (dual specificity tyrosine phosphorylation regulated kinase 1B)
- ITGBL1 (integrin subunit beta like 1)
- MRPL24 (mitochondrial ribosomal protein L24)
- NPRL2 (NPR2 like, GATOR1 complex subunit)
- ACOX1 (acyl-CoA oxidase 1)
- NOS3 (nitric oxide synthase 3)
- TMEM230 (transmembrane protein 230)
- LGR5 (leucine rich repeat containing G protein-coupled receptor 5)
- DCTN1 (dynactin subunit 1)
- PIK3R3 (phosphoinositide-3-kinase regulatory subunit 3)
- COPB2 (coat protein complex I subunit beta 2)
- SLC26A1 (solute carrier family 26 member 1)
- OPRM1 (opioid receptor mu 1)
- PSMD10 (proteasome 26S subunit, non-ATPase 10)
- PLCB3 (phospholipase C beta 3)
- GRIK3 (glutamate ionotropic receptor kainate type subunit 3)
- ZYX (zyxin)
- ZNF83 (zinc finger protein 83)
- ADRB3 (adrenoceptor beta 3)
- ZNF862 (zinc finger protein 862)
- ZNF84 (zinc finger protein 84)
- GUF1 (GTP binding elongation factor GUF1)
- ASCL3 (achaete-scute family bHLH transcription factor 3)
- ZNF93 (zinc finger protein 93)
- ZPBP (zona pellucida binding protein)
- NPAS1 (neuronal PAS domain protein 1)
- BBS10 (Bardet-Biedl syndrome 10)
- ZMYM2 (zinc finger MYM-type containing 2)
- ALOX5AP (arachidonate 5-lipoxygenase activating protein)
- CACNB1 (calcium voltage-gated channel auxiliary subunit beta 1)
- PWP1 (PWP1 homolog, endonuclein)
- ENPP4 (ectonucleotide pyrophosphatase/phosphodiesterase 4)
- TALDO1 (transaldolase 1)
